Organism: Mus musculus
Source: Enrichr library RNAseq Automatic GEO Signatures Mouse
Set type: genes differentially expressed between conditions of a GEO RNA-seq study

Up-regulated or higher (250):
Aars1, Abca7, Abcf2, Abcf3, Adprm, Adrm1, Ahi1, AI314180, Ankfy1, Anln, Apod, Appbp2, Aqr, Arfgef2, Arid5b, Armcx4, Asic4, Asl, Asxl1, Ate1, Atp6ap1, Avl9, Barx1, Bbs4, Bcl2l1,
Bscl2, Bub3, Castor2, Cbx4, Cbx8, Ccar1, Ccdc126, Cct3, Cct4, Cct8, Cd200, Cdc45, Cep120, Cep170, Cgref1, Chmp3, Chpf2, Cited2, Cmpk2, Cnnm3, Copb2, Cry1, Crybb3, Ctsl, Cul7,
Cyp4x1, Ddb1, Ddx23, Dedd2, Dhx37, Dis3l, Dlx2, Dlx4, Dmrt2, Dpysl3, Ece2, En1, En2, Enpp5, Ercc3, Fam219b, Fbxl5, Fbxo22, Flot1, Flot2, Flywch1, Foxd2, Rufy3, Gab2, Gdi1,
Ggact, Gng3, Golph3l, Gpi1, Gprasp1, Gprasp2, Gpx1, Grb10, Gsx2, Hars1, Hira, Hmg20a, Hoxa3, Hoxa5, Hoxa7, Hoxb5, Hoxc13, Hoxd8, Hoxd9, Hsdl1, Hspa13, Ift38, Ik, Ilk, Impact,
Inpp5f, Ipo8, Irf2bp1, Jade2, Jmjd6, Kansl1, Kars1, Kazald1, Kbtbd4, Kctd10, Kif4, Leo1, Letm1, Lhx4, Lrrc41, Magee1, Meis1, Mest, Mettl13, Mid2, Morf4l1, Msh6, Mta3, Mybl1, Myl6b,
Naa12, Nalcn, Nars1, Nf1, Nfya, Nfyc, Nif3l1, Nudt12, Nup93, Onecut2, Oprl1, Osbpl2, Otogl, Otud7b, Pafah1b3, Pask, Pax2, Pcnx4, Peg3, Pgr15l, Pgrmc1, Phactr4, Phf10, Phf2, Phf8,
Pitx2, Plin4, Podxl2, Pogz, Polr2a, Ppp1r3f, Prepl, Prpf6, Prps1l3, Prpsap1, Psmd1, Psmd2, Pspc1, Qars1, Rab11fip5, Racgap1, Rad51d, Ralbp1, Ric8b, Rit2, Rnf121, Rnf216, Rnpep, Rpl7l1, Rragc,
Rtl8c, Rxra, Scn9a, Scrn1, Sdha, Sec23b, Sf3b3, Sfmbt2, Sim2, Skap2, Skor1, Slbp, Slc1a6, Slc25a12, Slc38a1, Smarca1, Smyd3, Snx12, Sos1, Sp4, Spag6, Sqstm1, Srp68, Stam2, Stim1,
Stx12, Sumf1, Sumf2, Sumo3, Suv39h1, Sv2a, Sympk, Tada1, Taf2, Tal1, Tatdn2, Tbx15, Tbx2, Timm22, Tmem192, Tmem43, Tmub1, Tmx1, Tpx2, Trak2, Trip4, Trmt2b, Tro, Trub2, Tspyl3,
Tvp23a, Twist1, Ulk1, Usp11, Usp47, Vat1, Vax1, Vcp, Vezf1, Vps33a, Vps4a, Vsx2, Washc5, Wrnip1, Wwp2, Xpo7, Xrcc2, Yars1, Zcchc18, Zdhhc5, Zfp2, Zfp503, Zfp607b, Zmpste24, Zmym2

Down-regulated or lower (250):
Chrm1, Zdhhc15, Tmem121b, Zbtb18, Dsp, Cracdl, Gabra5, Pbx2, Syngap1, Plch2, Vps37b, Ncan, Adamts3, Mical2, Kcnc1, Cdk16, Cck, Lrrc10b, Ddn, Igfbp5, Wfs1, Dusp7, Wipf3, Tnfrsf25, Cfap100,
Sparcl1, Fam13c, Diras2, Stxbp6, Msra, Ca11, Zfpm1, Ttll11, Trps1, Mgat4b, Kcnip2, Dagla, Gm34583, Mmp17, Cpne4, Klhl34, Sort1, Olfm1, Sec14l1, Gpcpd1, Scn4b, Iqsec2, Ednrb, Snph, Ark2c,
Kctd4, Nptxr, Grin2a, Pdyn, Btbd3, 1110032F04Rik, Nat14, Map6d1, Dusp4, Nos1ap, Hrk, Tle1, Stac2, Lmo4, Epop, Cplx2, Neurod6, Cdh9, Sprn, Erc2, Col12a1, Ankrd63, Calm3, Cnih2, Hopx,
Nptx2, Crim1, Igfbp4, Tafa1, Rps6kl1, Pmepa1, Hipk4, Lxn, Cables2, Rfx3, Serpinb1a, Ier5l, Camkk1, Myrip, Dusp18, Rgs4, Hmgcs1, Fbxl16, Bdnf, Slc1a2, Lingo1, Synpo, Ctxn1, Lsm11, Mgll,
Tppp, Npy, Fbxw7, Lzts3, Jph4, Hapln1, Cnksr2, Ppp1r1b, Ldhd, Srf, Stmn4, Rasl11b, Mcts1, Psd, Shank3, Rasd2, Nr1d1, Hey1, Chst1, Orai3, Inka2, Ccdc74a, Slc25a23, Slc30a3, Dhcr7,
Extl1, Trpc6, Nphp4, Ppp1r9b, Dnajb5, Rgs12, Ptgs2, Lin7b, Lztr1, Zmynd8, Ovgp1, Krt222, Dbp, Trim9, Plpp3, Ephx2, Elfn1, Rapgefl1, Ntng2, Kctd15, Septin5, Gng7, Syt7, Naxd, Hpca,
Ptms, Fam131a, Rasgrp1, Gria1, Camkv, Pgam2, Phyhip, Ankrd33b, Rin1, Enc1, C1ql2, Lratd2, Sptbn2, Ptn, Camkk2, Kalrn, Scgn, Mgat5, Gria3, Mdga1, Sst, Col15a1, Crhbp, Clcn1, Shank1,
Scube1, Gas7, Lct, Idi1, Vamp1, Sfxn5, Cap2, Itpka, Agap2, Rph3a, Dnah1, Pitpnm2, Il33, Slc8a2, Snap25, Tamalin, Cfap300, Ppp1r1a, Adcy1, Ppp3ca, Pigq, Sipa1l1, Prkcb, Luzp2, Rgs14,
Erf, Uck2, Wwc1, Calm1, Gpm6b, Tlcd3a, Prkcg, Pla2g7, Smad3, Faah, Kif5c, Brk1, Nrn1, Dnhd1, Tmem200a, Prx, Ano3, Dlg4, Large1, Nat8l, Lynx1, Penk, Ca4, Mast3, Camk2a,
Nell2, Pcdhgc5, Vwa3b, Insig1, Chrm3, Camta2, Cldn22, Fam120a, Wasf1, Ppp2r2c, Napa, Brinp1, Hunk, Chgb, Prss35, Tspan7, Sema7a, Ldlr, Ctxnd1, Dgkz, Adgrf4, Hs3st4, Limd2, Chn1, Nsmf

Gene set: Huntington Lamin B1 Envelopathy GSE139884 1
Study: GSE139884
